BRD-K06593056_-666_SW620_6.0_h_20.0_um
Homo sapiens, Harmonizome dataset LINCS L1000 CMAP Signatures of Differentially Expressed Genes for Small Molecules

Set type: small molecule perturbation
Association: gene-small molecule associations by differential expression of gene following small molecule perturbation
Measurement: gene expression by L1000 assay

Increased expression (131):
- FOSL2 (FOS like 2, AP-1 transcription factor subunit)
- RIOK3 (RIO kinase 3)
- CCN5 (cellular communication network factor 5)
- GARS1 (glycyl-tRNA synthetase 1)
- ARHGEF2 (Rho/Rac guanine nucleotide exchange factor 2)
- TNFRSF21 (TNF receptor superfamily member 21)
- DST (dystonin)
- SIK1 (salt inducible kinase 1)
- EIF5 (eukaryotic translation initiation factor 5)
- ZFP36L2 (ZFP36 like 2 zinc finger CCCH-type)
- KRT81 (keratin 81)
- TUBB2A (tubulin beta 2A class IIa)
- CYP26B1 (cytochrome P450 family 26 subfamily B member 1)
- EZR (ezrin)
- GEM (GTP binding protein overexpressed in skeletal muscle)
- BTG1 (BTG anti-proliferation factor 1)
- TFF1 (trefoil factor 1)
- DNAJC12 (DnaJ heat shock protein family (Hsp40) member C12)
- SERPINE1 (serpin family E member 1)
- SARS1 (seryl-tRNA synthetase 1)
- CEACAM5 (CEA cell adhesion molecule 5)
- HMOX1 (heme oxygenase 1)
- SULF1 (sulfatase 1)
- H2AC6 (H2A clustered histone 6)
- CARS1 (cysteinyl-tRNA synthetase 1)
- JUNB (JunB proto-oncogene, AP-1 transcription factor subunit)
- IGFBP1 (insulin like growth factor binding protein 1)
- CD55 (CD55 molecule (Cromer blood group))
- DDIT4 (DNA damage inducible transcript 4)
- RRP12 (ribosomal RNA processing 12 homolog)
- CCN1 (cellular communication network factor 1)
- GABRP (gamma-aminobutyric acid type A receptor subunit pi)
- FHL2 (four and a half LIM domains 2)
- ATF3 (activating transcription factor 3)
- SPRR1A (small proline rich protein 1A)
- DSP (desmoplakin)
- JUND (JunD proto-oncogene, AP-1 transcription factor subunit)
- LDLR (low density lipoprotein receptor)
- DEPP1 (DEPP autophagy regulator 1)
- TNFRSF12A (TNF receptor superfamily member 12A)
- AMIGO2 (adhesion molecule with Ig like domain 2)
- PMAIP1 (phorbol-12-myristate-13-acetate-induced protein 1)
- KLF9 (KLF transcription factor 9)
- SLC38A1 (solute carrier family 38 member 1)
- GADD45B (growth arrest and DNA damage inducible beta)
- KLF6 (KLF transcription factor 6)
- VEGFA (vascular endothelial growth factor A)
- MCL1 (MCL1 apoptosis regulator, BCL2 family member)
- CHAC1 (ChaC glutathione specific gamma-glutamylcyclotransferase 1)
- GLS (glutaminase)
- SERPINB9 (serpin family B member 9)
- DNAJC6 (DnaJ heat shock protein family (Hsp40) member C6)
- THBS2 (thrombospondin 2)
- INHBE (inhibin subunit beta E)
- KRT6B (keratin 6B)
- F2RL1 (F2R like trypsin receptor 1)
- AREG (amphiregulin)
- CCN2 (cellular communication network factor 2)
- H1-0 (H1.0 linker histone)
- PHLDA1 (pleckstrin homology like domain family A member 1)
- COMP (cartilage oligomeric matrix protein)
- CEMIP (cell migration inducing hyaluronidase 1)
- ASPN (asporin)
- PHLDA2 (pleckstrin homology like domain family A member 2)
- KRT14 (keratin 14)
- ISG20 (interferon stimulated exonuclease gene 20)
- SDC1 (syndecan 1)
- UPP1 (uridine phosphorylase 1)
- MAFF (MAF bZIP transcription factor F)
- SEMA3C (semaphorin 3C)
- ADM (adrenomedullin)
- SFN (stratifin)
- DUSP5 (dual specificity phosphatase 5)
- GADD45A (growth arrest and DNA damage inducible alpha)
- IFRD1 (interferon related developmental regulator 1)
- PIM1 (Pim-1 proto-oncogene, serine/threonine kinase)
- 1060P11.3
- ENPP1 (ectonucleotide pyrophosphatase/phosphodiesterase 1)
- TFAP2A (transcription factor AP-2 alpha)
- COL11A1 (collagen type XI alpha 1 chain)
- INHBA (inhibin subunit beta A)
- SRPK2 (SRSF protein kinase 2)
- XBP1 (X-box binding protein 1)
- ETS1 (ETS proto-oncogene 1, transcription factor)
- GDF15 (growth differentiation factor 15)
- ANKRD11 (ankyrin repeat domain 11)
- NPAS2 (neuronal PAS domain protein 2)
- POU2AF1 (POU class 2 homeobox associating factor 1)
- DDIT3 (DNA damage inducible transcript 3)
- FOXO3 (forkhead box O3)
- TP63 (tumor protein p63)
- CTH (cystathionine gamma-lyase)
- EGR1 (early growth response 1)
- EREG (epiregulin)
- IRS1 (insulin receptor substrate 1)
- PRSS23 (serine protease 23)
- TNFRSF17 (TNF receptor superfamily member 17)
- BACH1 (BTB domain and CNC homolog 1)
- THBS1 (thrombospondin 1)
- IGF1R (insulin like growth factor 1 receptor)
- JUN (Jun proto-oncogene, AP-1 transcription factor subunit)
- FST (follistatin)
- ZMIZ1 (zinc finger MIZ-type containing 1)
- FOSL1 (FOS like 1, AP-1 transcription factor subunit)
- DUSP1 (dual specificity phosphatase 1)
- RHOB (ras homolog family member B)
- BEX1 (brain expressed X-linked 1)
- POLD4 (DNA polymerase delta 4, accessory subunit)
- ZFAND5 (zinc finger AN1-type containing 5)
- RND3 (Rho family GTPase 3)
- SQSTM1 (sequestosome 1)
- GPRC5A (G protein-coupled receptor class C group 5 member A)
- NFIL3 (nuclear factor, interleukin 3 regulated)
- SERPINB1 (serpin family B member 1)
- ZFP36 (ZFP36 zinc finger CCCH-type)
- ATF4 (activating transcription factor 4)
- ARL14 (ARF like GTPase 14)
- DUSP4 (dual specificity phosphatase 4)
- DDX21 (DExD-box helicase 21)
- IER3 (immediate early response 3)
- PER1 (period circadian regulator 1)
- ASNS (asparagine synthetase (glutamine-hydrolyzing))
- CYP1B1 (cytochrome P450 family 1 subfamily B member 1)
- TIAM1 (TIAM Rac1 associated GEF 1)
- SNAI2 (snail family transcriptional repressor 2)
- KRT17 (keratin 17)
- SERPINB5 (serpin family B member 5)
- KLF4 (KLF transcription factor 4)
- S100A2 (S100 calcium binding protein A2)
- GCNT3 (glucosaminyl (N-acetyl) transferase 3, mucin type)
- EGR3 (early growth response 3)

Decreased expression (57):
ACSL5, ADCY9, B3GNT1, BIRC5, CALM1, CCNA2, CCNF, CD320, CD99, CDC20, CDK1, CES1, COL3A1, CTSH, CYTL1, DBI, DNAJB1, FABP5, GINS2, GNG11, GPM6A, GRWD1, HSPA1A, HSPA8, ID3,
IGFBP2, ITGAE, KIF20A, KIF2C, LMO2, LSM5, MCAM, ME1, NDUFA3, NME4, NR2F2, NUP62, PDGFA, PIK3C2B, PLK1, PTDSS1, PUDP, RASIP1, RBP1, RPA1, S100A8, SCARB2, SERPINF1, SKP2, SLC39A8,
TMEM106C, TNFSF10, TSPAN12, TYROBP, UBE2C, WFS1, YWHAE
